IL6ST
Homo sapiens, Harmonizome dataset LINCS L1000 CMAP CRISPR Knockout Consensus Signatures

interleukin 6 signal transducer. The protein encoded by this gene is a signal transducer shared by many cytokines, including interleukin 6 (IL6), ciliary neurotrophic factor (CNTF), leukemia inhibitory factor (LIF), and oncostatin M (OSM). This protein functions as a part of the cytokine receptor complex. The activation of this protein is dependent upon the binding of cytokines to their receptors. vIL6, a protein related to IL6 and encoded by the Kaposi sarcoma-associated herpesvirus, can bypass the interleukin 6 receptor (IL6R) and directly activate this protein. Knockout studies in mice suggest that this gene plays a critical role in regulating myocyte apoptosis. Alternatively spliced transcript variants have been described. A related pseudogene has been identified on chromosome 17. [provided by RefSeq, May 2014] (NCBI Entrez Gene Database, 3572)

Link: https://ncbi.nlm.nih.gov/gene/3572
Set type: gene perturbation
Association: gene-gene associations by differential expression of gene A following perturbation of gene B
Measurement: gene expression by L1000 assay

Increased expression (250):
IKBKE, MAL, SPRR3, ATP6V1D, CXCL8, PTHLH, XIC, CEMIP, LITAF, TNFAIP3, HOXC6, CD9, MAP7, DEFB4A, GPRC5A, ZNF652, SPRR2B, SMC1A, KRT13, TNFSF10, CHI3L2, WIF1, CADM1, PHLDA1, NEBL,
CORO1C, HSPB8, CHGB, ARPC3, COG7, RHCG, SNAP25, GLTP, RHOBTB3, AIM2, IFI27, BMP7, WSB2, UBB, CETN2, S100A10, RNASET2, P2RX5, CHRNA3, ISG20, P3H2, PCDH9, SLC12A2, ABLIM1, TSPAN1,
EIF2S3, RELB, GALNT7, STAC, SGK1, DKK1, LY6D, TGFBI, SCD5, CTSS, RPS17, PLEK2, GSN, PI3, ABCG1, CEP15, ANGPT1, EGR1, KYNU, FABP5, CXCL2, AP1S1, NPR3, GLIPR1, TPD52L1,
WASHC4, FGF13, IGF2BP3, S100A11, BCAS1, TGFB2, SERPINA3, TRMT2B, GUSBP3, KLK6, LRRN3, CYP2B6, IL6ST, PRPF4, FIS1, SLC35A3, TSPAN5, L1CAM, BCL11A, LTA4H, AUTS2, OCA2, ITGAE, RFTN1, OAS2,
PUDP, PALLD, SPRR1A, SYT1, CD3D, SPATS2L, MX1, SERINC5, TMCC2, NDUFB5, TIGAR, NTRK2, ICA1, SPOCK1, SYNGR2, PRKCQ, TESC, CD1B, HLA-DRA, TAGLN2, EVI2A, BTF3P11, GNG4, ZNF430, RBM34,
ATP6V1G1, CHIT1, ITPR1, VSNL1, HLA-F-AS1, CNTN1, GTF2H5, KCNJ16, ATF3, GYPC, PLS3, ST3GAL5, ADAM19, RMND1, SPRY2, STK17A, IFT57, IL13RA2, HOXC10, CTTN, FUT8, ABCA1, RBMS3, CSTA, VAMP8,
SIRPG, CXCL1, PMEPA1, RPL26, GAP43, ATXN1, LARP6, SH3GL3, HSPD1, ZRSR2, CD48, ERAP2, SH3TC1, PTK2, RTCA, DLST, DLX2, USP9X, RPS6KA2, CNIH1, ERP44, KDM6A, TREM1, MKNK2, UCHL1,
ZMAT3, ABCC5, WNT5A, ISG15, POLE3, SRPX2, IGBP1, LAMC2, COX7A2L, TFDP2, RRAGD, AVPI1, NIBAN1, ACP5, CD83, CDC42, SIK1, LCN2, NSUN3, CCNA1, TRAPPC2, B2M, RGS10, ALOX15B, THBD,
FUCA1, COX7B, SLC31A2, ZNF185, LGALS3, CTSB, ALDH2, DEFB1, ADM, TNC, ZBED2, ACP1, RGS1, FGF1, LPXN, TMPRSS11D, PPP1R16B, CLDND1, TUFT1, PFDN4, AOPEP, CYB5R2, FXYD3, SFTPA2, ANXA2P2,
TSPAN6, CLCA4, CDKN1C, STMN4, POPDC3, ADGRE1, SLC4A1, SCGB1A1, MED6, TFRC, UBASH3A, GDE1, FAIM2, KLF4, COL4A5, HBEGF, RALB, CNOT4, FAM171A1, IFI16, LTBP2, ZNF277, MRPL42, FGFBP1, HLA-F

Decreased expression (249):
WDR7 RPS4Y1 EIF1AY KDM5D DSP LTF AZGP1 SCGB1D2 CDC20 JCHAIN PCK1 DNAJA3 PUF60 RAPSN DDX3Y TGFB1 FKBP11 STXBP2 TIMP3 OLFM4 TSPAN4 CLC PLK1 ACTN1 ASPN
AEBP1 CP TPSAB1 PAK1 COL3A1 CCL5 NID1 SLC4A4 PRTN3 PRG2 SLC39A14 SCGB2A2 APOD CLEC11A PDGFD DCN USP9Y CD36 CD320 SCUBE2 AGTR1 NEAT1 CFB S100A8 ENPEP
COL6A2 FTH1 CD93 SAMSN1 PITX3 DAPK1 CPSF1 GREM1 CCL8 AZU1 TMPRSS4 FUS NPY1R NCOA2 HNRNPM GPAA1 ACADVL IMPA2 HMGCS1 TSC2 NUDT9 PDGFRL CFD DGKZ FAM117A
PBLD BCHE MSX1 TFPI SULT1A1 NARS1 SKIC2 GUSB SCGB2A1 SELENOP FCGRT VPS4B KLK5 CDH1 GAS1 SERPINB5 PLIN2 AKR7A2 RCOR1 FLOT1 COL18A1 CXADR EPCAM PTGDR MAT2A
IGFBP1 CCN3 COQ8A POLR2L HNRNPD OBSL1 TMSB15A TXNL1 ASRGL1 TBL3 HSPA13 FBLN2 IQGAP2 SCRIB C1orf115 UGT2B28 LRRC15 STK25 GABRP LY6E CXXC1 FASN ADH1C PLVAP RRS1
CROCCP2 RNF138 FAM169A H1-10 ADISSP TNFAIP6 NKG7 GRK2 NUDC YWHAE DNMT1 SERPINF1 UGT2A3 MFAP5 FOXM1 AAMDC SELENBP1 PIK3R1 BOP1 IRAK3 TXNL4A AP2A2 TTTY15 GNA11 KLRF1
CX3CR1 PTGS2 TARDBP IFNAR1 COL14A1 PIGN SLC29A1 CDC25B MYO1F APOM BRD4 EPHX2 USP25 THY1 TRAPPC8 ABHD3 ECM2 THAP12 KRT15 TYMS PNN CXCL9 MMP1 BAG6 APMAP
APOB RRAGA TGFBR3 TGFB3 RASGRP2 ANP32E FABP1 CRISPLD2 CEL PLCH1 FHOD1 RNASE2 CTBP1 PNLIPRP2 LAPTM4B CENPT DMTF1 ST6GAL1 AMDHD2 TBCD PILRB CCN2 TNNT1 FGB THOC6
PTBP1 BAHCC1 MTTP MMP11 H1-2 COMP MGRN1 RANGAP1 SI SULT2A1 MYBL1 MAZ CENPB LYST VEGFA MICALL2 MAEA PTP4A3 RUNX1T1 KRT1 PRKDC TNFRSF1A HSD17B2 GRP WT1
MGAT4B KLF5 CDO1 TM4SF4 SUB1 RNASE1 LAMB2 MCM5 SMAD7 SLC25A1 DVL1 AKR1C4 KRT14 GPRC5B JMJD6 KRT8 HS2ST1 GAA CYP4F3 LUC7L DPP4 HSD11B1 AGAP1 GBA1LP
